ZNF581 SIRNA BT549 HUMAN GSE79586 RNASEQ DOWN
Homo sapiens, ChEA3 benchmark signatures

Content: genes that go down after a single transcription factor is knocked out, knocked down or overexpressed (GEO study)

Genes (334):
AARS1, ABL1, ABL2, ACACA, ACADVL, ACLY, ACSL4, ACTG1, ACTN4, ADAM12, ADAR, AFF4, AHCTF1, AHNAK, AHNAK2, ALDH7A1, ALDOA, ANKHD1, ANP32E, ANPEP, ARHGEF10, ARHGEF12, ARHGEF2, ASH1L, ASPH,
ASPM, ASXL1, ATAD2, ATF4, ATP1A1, B4GALT1, BLTP2, BMPR2, BPTF, CBL, CCDC80, CCNA1, CD109, CD44, CDC25B, CDC42BPA, CDCP1, CDV3, CENPF, CHD3, CHML, CLIC4, CLMP, CLUH, CNN3,
COL12A1, COL4A2, COL5A2, COPA, CTNNAL1, CTSL, CYP1B1, DDIT4, DDR2, DDX17, DDX39B, DDX5, DENR, DFFA, DHCR24, DNMT1, DPYSL2, DSG2, DSP, DST, DTX3L, DYNC1H1, EGFR, EIF1, EIF2S3,
EIF4G1, EIF6, EMP1, ENO1, EPAS1, EPRS1, ERBIN, ERO1A, ERRFI1, EWSR1, FADS1, FADS2, FAM20B, FAM50A, FANCI, FAT1, FBXO32, FDFT1, FDPS, FLNA, FLNB, FN1, FSTL1, G3BP1, G3BP2,
GANAB, GAPDH, GCLM, GLO1, GNAS, GNB1, GOLGB1, GPAT4, H2AZ1, HELZ2, HLTF, HMCN1, HMGCS1, HMGN2, HNRNPA2B1, HNRNPDL, HNRNPF, HNRNPH1, HNRNPU, HOOK1, HP1BP3, HSP90AA1, HSP90AB1, HSP90B1, HSPA5,
HSPA8, HSPA9, HUWE1, HYOU1, IARS1, ICMT, IFITM3, IGFN1, IL13RA1, ILF3, IMPDH2, INSIG1, IPO9, IRAK1, ITGA3, ITGB1, KMT2A, KMT2D, KPNB1, KTN1, LAMA5, LAMC1, LARP1, LARP4, LARS1,
LDHA, LIMD1, LMNA, LNPEP, LPIN1, LSS, MACF1, MAGED1, MAP1B, MAP4, MARS1, MAT2A, MAVS, MBNL1, MCM4, MDK, MGAT5, MICALL1, MKI67, MMP14, MSN, MT-ATP6, MT-CO1, MT-CO2, MT-CYB,
MT-ND1, MT-ND2, MT-ND4, MT-ND4L, MT-ND5, MT-ND6, MTCL2, MTRNR2L12, MTRNR2L8, MX1, MYBL1, MYBL2, MYH9, MYL9, MYO10, MYO1E, MYO9B, MYOF, NAMPT, NASP, NEK7, NFAT5, NFE2L1, NIBAN1, NIBAN2,
NNMT, NRDC, NSD3, NUCKS1, NUCLEOLIN, NUFIP2, OAS3, OGFRL1, OSMR, P3H2, PALM2AKAP2, PAPOLA, PARP1, PARP14, PCNA, PDXK, PFKP, PGK1, PHGDH, PHLDA1, PKM, PLCG1, PLEC, PLOD1, PLS3,
PLXNB2, POLR2A, POM121C, POMZP3, PRKCA, PRKDC, PRRC2A, PRRC2C, PRUNE2, PSAT1, PSIP1, PSMD2, PTAR1, PTBP1, PTMA, PTPN1, PTPN11, PTPRF, PYGB, PYGL, RAB27B, RAD21, RBBP4, RBMX, RCN1,
RNF213, RPL7L1, RRBP1, RUNX1, RXRA, SACS, SAMHD1, SCARB2, SCRN1, SDC4, SERPINE2, SET, SLC22A5, SLC25A37, SLC39A14, SLC5A3, SLC6A8, SLC7A1, SLC7A11, SMC1A, SMC2, SMC4, SMG1, SOD2, SPAG9,
SPTAN1, SPTBN1, SQLE, SQSTM1, SRRM2, SS18, STAG2, STAT1, STAT3, STC2, SYNCRIP, SYNE2, TAF15, TAGLN2, TAOK1, TAPBP, TASOR, TCOF1, TENT5A, TGFBI, THY1, TLN1, TM4SF1, TMED5, TMPO,
TMSB4X, TOP2A, TOP2B, TPI1, TPM2, TPR, TRIM25, TRIM56, TRIO, TSN, TUBA1A, TUBB3, TXNRD1, TYMS, UAP1, UBE2H, UBP1, UBR4, UCHL1, UFC1, UGGT1, USP22, VCP, VGLL3, VHL,
WARS1, XIAP, XPO1, XPOT, XRN2, YAP1, YARS1, YEATS2, YWHAG
